Organism: Homo sapiens
Source: Harmonizome dataset LINCS L1000 CMAP CRISPR Knockout Consensus Signatures
Set type: gene perturbation
Association: gene-gene associations by differential expression of gene A following perturbation of gene B
Measurement: gene expression by L1000 assay

Increased expression (250):
ISG15 MX1 TFPI2 STK10 IFIT1 XIC IFI6 IFI44L IFITM1 ECM1 TSPAN7 PROM1 IFI44 CRABP2 TLCD3A CXCL12 CCN2 IFI27 SNAP25 IFITM2 MYO1B IKBKE CCNA2 AQP3 KRT19
PTGS2 OAS2 FN1 GNAS ALDH1A3 DIPK1A PEG10 SIRT3 CA12 SP100 PTCH1 PHLDA1 COL2A1 ACTA2 BTG3 NFATC3 TAC1 RHOBTB3 CYP4B1 ATXN1 NPEPL1 CHGB MEF2C HERC6 WIF1
EIF2S3 CDC42EP3 UBE2E3 DKK1 LIF THBS1 HSPA1A SFRP1 GREM1 PTGES SCGB1A1 PGGHG AUTS2 MAL CRISP3 MPO ZDHHC11 LGALS3BP SCGB2A1 CXCL2 SORBS2 SRPX MAPK13 SUPV3L1 IRF7
FBXW7 TPPP3 COL16A1 OAS3 DYNLL1 BPIFA1 MICB OAS1 CASP2 HOXC6 TNIP1 PRAME TM4SF1 STYXL1 RCAN1 DMBT1 LRRFIP1 EGR1 RRAD LPXN HOXD1 SEMA3C PLAT S100A7 IFITM3
CXCL1 RNF167 SERPINA5 CXCL8 PDZK1IP1 OASL SDC1 HNRNPL COG2 IARS2 GUSBP3 PDZRN3 PCYOX1L SLC26A2 LCN2 SLC16A6 ACSL5 SEPTIN6 HBEGF ID3 PRR4 SGCE ALDH3B1 RHCG IK
MUC5AC FHOD3 NCALD LPIN1 PAMR1 SLC25A46 GSTA1 SCNN1A GP1BB PIGR NDNF PLXNA2 SPOCK2 ELAVL3 CAPN3 ATP6V0D1 CRYM CD74 H2BC5 WFDC2 INHBA EXPH5 BST2 LAMC2 FASTKD5
ATF3 H2AZ2 TRIP12 AOPEP PPIF IFIT3 S100A10 DUSP5 LAMP3 ADGRF5 SPR ELANE TBC1D8 HIVEP2 CARHSP1 OGA UGT2B17 PRG2 USP18 STAT1 FOSB CD59 FRZB LEF1 CD200
JUN CDC42 CAPN2 MSX1 DNMBP FAM171A1 DDX60 CDKN1A ZNF281 DUSP10 SUGCT IL1A IFIT5 ADM PDCD4 RSAD2 HSPA8 TP53I3 MTA1 C1QTNF3 LGALS1 DAXX KLF6 SST STMN2
GOLGA8A FOXJ1 DNAJA1 MX2 QPRT CHST3 MYL10 GADD45A ALDH3A1 MCOLN1 BTG1 TCF15 ABHD4 ARMC9 IL6 PHTF2 PTGER2 LY6D TNNC2 CYP27B1 SAMD9 PTPRK SLC35A3 EMP2 NCAM1
DMTF1 CREB3L1 ZMYND8 HERC5 FXYD5 COL9A3 MAP2K7 POU2AF1 CUL3 S100A11 LAMP5 SETD5 NEFM TSPAN1 GCNT3 RASA4 CEACAM1 BBC3 LRRN3 EFHD1 HOXC10 ITGAL FEZ1 DEFB4A ITGA2

Decreased expression (250):
HMGCS1 RPS4Y1 CXCL9 EIF1AY MS4A4A TMEM176B NNMT C1QB MS4A6A KDM5D VSIG4 GAL F13A1 FPR1 CD163 TMEM158 CPVL CHI3L1 WASHC4 NTS DAPK1 TMEM176A ANOS1 CXCL10 FCGR2A
TNFAIP6 SAMSN1 DPYD TFPI SNX10 C1QA RB1 MAFB SERPINF1 RNASE6 IGFBP1 CAV2 CXCL11 CTNND1 IRS2 FADS1 APOC2 RAPSN MCUB PLOD2 IGSF6 DNAJA3 CLEC7A C1orf54 TREM2
SKP2 SLC1A3 IDO1 AIM2 BLTP2 MARCHF1 DDX3Y NPL ABCC4 VCAM1 CX3CR1 YTHDF1 ABHD6 GBA1LP ZNF589 NEFH HSD11B1 MNDA FCER1G MSMO1 FGL2 DPM3 MAD2L1 PPT1 PLPP3
GNG10 SORD GAS1 FBP1 USP9Y DUT F3 APOC1 TFEC EPHA4 FZD5 IQGAP2 TIMP4 CDO1 CP CPS1 GCA DAB2 MT1M TFF1 P2RY13 SOD2 GLDC ACSL1 NELL2
SHOX2 FCGR2B DHDDS ENOPH1 HAMP TM6SF1 ARHGAP6 SPRY1 HMGB2 AMD1 FABP7 MSRB1 HMG20B CYBB LY96 FLOT2 SLC16A1 PLSCR4 MRPS30 SUB1 PRKAR2B ANXA4 ALDH4A1 SULT1C2 CSF2RB
PAIP1 GALNT7 SERPING1 CBS TLR4 LYN MSR1 CD14 FCER1A ZNF91 FRS2 AHSG LSM4 GBP1 MAOA SPON2 PKP1 GUCY1A1 CSF2RA AIF1 NLGN4X DKK2 GLUL HHEX FAM107A
RRAS CYFIP1 KIF1A DEPP1 ME1 TMEM126B CEBPA SLAMF8 PSTPIP2 ANXA3 PBX1 CLEC4A NANOG PDE8B PFDN4 TAL1 HP AKR1A1 CD36 MFNG HCLS1 PTGER4 EPHA3 ITIH3 CFHR2
ITGAM HSD17B11 DAAM1 QKI CD58 LMO3 CAMK1 C3AR1 CAPG MEN1 FASTKD3 CFH IMPA2 FASN PCCB PAK1IP1 HSD17B6 PLBD1 PRKDC MFAP2 CCK CD84 HPGDS GBP2 PRDX4
TYROBP TMEM267 KCTD12 ERLIN2 CNR1 HACD3 ZNF274 CCT5 SMCO4 GUCY1B1 RASIP1 PAK1 LST1 ADAM9 AMBP RNPS1 APOC3 NCAPD3 APMAP SLC15A2 ALOX15B LAPTM5 PTPRC DIRAS3 RLIG1
BIK LILRB4 SLCO1B3 CCNB1 SERPINC1 AAMDC NME4 ADCY2 GAP43 CPM ID4 CRP CD300A MAOB GINS1 NUDT15 APOA2 HS2ST1 REX1BD NMU SLC66A2 BCHE RXRA NRCAM QDPR

Gene set: PDHA1
pyruvate dehydrogenase (lipoamide) alpha 1. The pyruvate dehydrogenase (PDH) complex is a nuclear-encoded mitochondrial multienzyme complex that catalyzes the overall conversion of pyruvate to acetyl-CoA and CO(2), and provides the primary link between glycolysis and the tricarboxylic acid (TCA) cycle. The PDH complex is composed of multiple copies of three enzymatic components: pyruvate dehydrogenase (E1), dihydrolipoamide acetyltransferase (E2) and lipoamide dehydrogenase (E3). The E1 enzyme is a heterotetramer of two alpha and two beta subunits. This gene encodes the E1 alpha 1 subunit containing the E1 active site, and plays a key role in the function of the PDH complex. Mutations in this gene are associated with pyruvate dehydrogenase E1-alpha deficiency and X-linked Leigh syndrome. Alternatively spliced transcript variants encoding different isoforms have been found for this gene.[provided by RefSeq, Mar 2010] (NCBI Entrez Gene Database, 5160)
Link: https://ncbi.nlm.nih.gov/gene/5160
